Organism: Homo sapiens
Source: Harmonizome dataset LINCS L1000 CMAP CRISPR Knockout Consensus Signatures
Set type: gene perturbation
Association: gene-gene associations by differential expression of gene A following perturbation of gene B
Measurement: gene expression by L1000 assay

Increased expression (250):
TSPAN8, HSPA1A, ALDH1A1, ANXA3, ID1, TNNT1, KLK11, MSLN, MMP1, CRISPLD2, CXCL2, SCNN1A, MBOAT7, CXCL3, NEFH, MSMB, PROM1, CASP10, CD9, AKR1C3, GMPR, NBPF10, GULP1, NFATC3, ATF3,
TNNC1, MDK, PFKM, S100P, LYPD1, NEAT1, IFITM1, BRD4, CCN3, CDKN1A, MYH2, G0S2, TPM2, H2AC6, IL1R1, CLIC5, KLK6, IGF2BP3, SST, PTP4A1, KLK10, RBM47, WNT5A, MYH10, INHBA,
BTG2, AMDHD2, QPCT, PPP1R15A, H1-2, IARS2, MYRF, HERC6, CRISP3, BMP2, EEF1A2, IRS2, CXCL1, SULT1A1, KLF2, KLHL41, TUBA4A, TNNC2, MECOM, CD46, CXCL8, TJP2, ARG2, MN1, ATF4,
CKM, BST2, GSTP1, KDELR3, DAPK1, ZDHHC11, SMAD6, KRT18, SIRT3, INPP4B, LCN2, CHKB, MME, PIP5K1B, FZD5, PKP2, TNS1, TIMP1, ADD3, TNFSF9, MLF1, SIX1, CD55, TCAP, ANPEP,
MNAT1, HMOX1, ASNS, ADIPOR2, MYL2, PRR4, C5AR1, MAGED1, KLF5, CPT1A, TTN, FOSL2, CAVIN2, ABHD4, SLPI, GOLM1, SGCB, SLC16A5, MAGEB2, ST6GALNAC2, GABARAPL1, BCAS1, OSR2, KRT19, ID4,
HES1, DNAJA3, IFIT1, CALCA, FZD6, CARMIL1, HPSE, UCHL1, EGFL6, EIF5B, YBX3, XIC, CCN2, S100A4, CLDN1, MICAL2, SCGB2A1, GADD45A, AKR1C2, CEBPB, OPTN, SLC14A1, ACADVL, SMAD7, LRRC17,
MAGEA4, SIK1, MT1M, ECM1, ACTA1, ETNK1, LAMB3, PGGHG, LAMP1, ADGRG2, PRSS8, CXCL11, RANBP9, NR4A2, MX2, ABCC1, TAX1BP3, AKAP12, COQ8A, PDE4DIP, SVIL, SEMA3B, CLDN10, LOXL1, ALDH1A3,
MAGEA1, ARHGAP29, MYO5C, LAMA2, SLIT2, STEAP1, AEBP1, LPIN1, F2RL1, TFDP2, BIK, RSAD2, GPRC5B, WLS, TMPRSS4, APOBEC3G, GNAI1, BHLHE41, GAS1, EGR1, MYH1, SLC7A11, IRAK1, DDIT3, BCAT2,
LUM, DLX2, TNFRSF21, MPP1, SYT1, IFI6, S100A12, HOXB6, UXS1, FOSL1, NACC2, NUDT4, LEPROT, STON1, FAM111A, DCN, MUC4, SPON1, ETS2, FHOD3, NSDHL, NR4A1, COL6A2, MMP2, IFI44L,
NFKBIA, DKK3, FOXC1, EPCAM, SMG7, TCIM, PPM1A, SLC12A7, FLNA, AKAP8L, VPREB1, MAGEA3, TXLNA, TMBIM1, TWIST1, TIMP3, RARA, SLC44A4, GPX7, CFB, IFI27, AKR1C1, EPS8L1, PELI2, FAM171A1

Decreased expression (250):
IKBKE, LSM5, TNC, CA12, FCGBP, CXCL14, PLK1, CNR1, CXCL12, MMP9, MAOA, TMEM158, TMEM45A, RPS17, GATM, BCL11A, LMO3, SPINK2, ALCAM, FAM162A, IMPDH2, PDE8B, DNASE1L3, FABP7, PLOD2,
KRT10, SLC5A6, CRABP1, CDHR1, RPS4Y1, HLA-DOB, DEFA5, GAL, F12, NETO2, S100A7, ADM, CDH3, GGCT, S100A8, ACOX2, CCNE2, HNMT, GPM6A, APOC2, LRRN3, LTB, AK4, DDR2, CSTA,
DIO1, KCTD12, ZNF721, ATP8B1, MARCKS, PCLAF, ZNF395, DHFR, KIF20A, TIMM22, SNRPG, MKNK1, BHMT, RPL36, KRT2, C4BPA, SCD5, SEC61G, ATP5F1E, UCHL3, CD3E, GNAS, ACTG2, GAP43, ALOX5AP,
GUSBP3, CXADR, ZW10, MGP, CRK, COXFA4L2, HSD17B6, LORICRIN, ITGB2, THOC7, EFHD1, RNASE6, RWDD1, HPGD, GTF2H5, SNRPE, MTARC1, PFDN4, TRMT2B, SFN, PTHLH, BBOX1, TSHR, CD27, PRR11,
ZNF160, NDUFB1, PTTG1, ZNF652, SELENOP, CNIH1, CX3CR1, S100A9, KCNMB1, SH3BGRL, RUBCNL, GNAO1, CP, NOX1, FLT3, NRN1, NPM3, CLCA1, PBX3, SCGB2A2, HMMR, ITM2A, TLK2, CCL19, MAP7,
AKT3, SPINK4, MAB21L2, KRT1, CXCL9, TPBG, XPO7, NDUFB2, TMX1, DIPK1A, ARHGDIB, UXT, CD200, TG, LAPTM5, LARS1, STK10, LYN, SWAP70, GABRB1, KMO, TRIM29, BNIP3L, EFNA5, DIP2A,
MIR124-1HG, MS4A1, BASP1, GFAP, KANK1, BMAL1, KRT6B, BEX1, P4HA1, FABP5, GJA1, PLPPR4, ACTR3, SAMSN1, C1QA, A2M, CTSG, PTDSS1, RGS5, MMP12, C1QB, GSTO1, INSM1, TCF7, CDK1,
LRRC37A3, SPINK5, APOBEC3B, GGH, PJA2, NDUFB6, ZIC1, NTS, KDM5D, ADI1, UQCRB, DEFA6, NNAT, CGA, TMBIM4, HMGB2, CHI3L2, HACD2, LYRM4, HINT1, DPYD, NR2E1, MAP2K6, PRC1, AUTS2,
KRT5, SSBP1, PTPRD, GMFG, DPP6, ABHD6, SLIRP, PPA1, GTF2H3, RARRES1, PPP1R16B, NDUFB5, DCSTAMP, CHPT1, ARPC2, NTRK2, CST7, MAN1C1, KRT6A, OCA2, MYO1B, NANOG, SUMO3, CAMLG, RNASE2,
LGALS13, ANXA6, REG3A, CDSN, ZNF43, FRZB, CNN3, GINS2, PRL, CLEC2B, EI24, C1orf54, REG1B, FCMR, ARB2A, TFF3, IFNA17, MUC2, RPA3, EFNB3, IGFBP2, UGT2B28, LRP2, LSM3, FBL

Set: ACY1
aminoacylase 1. This gene encodes a cytosolic, homodimeric, zinc-binding enzyme that catalyzes the hydrolysis of acylated L-amino acids to L-amino acids and an acyl group, and has been postulated to function in the catabolism and salvage of acylated amino acids. This gene is located on chromosome 3p21.1, a region reduced to homozygosity in small-cell lung cancer (SCLC), and its expression has been reported to be reduced or undetectable in SCLC cell lines and tumors. The amino acid sequence of human aminoacylase-1 is highly homologous to the porcine counterpart, and this enzyme is the first member of a new family of zinc-binding enzymes. Mutations in this gene cause aminoacylase-1 deficiency, a metabolic disorder characterized by central nervous system defects and increased urinary excretion of N-acetylated amino acids. Alternative splicing of this gene results in multiple transcript variants. Read-through transcription also exists between this gene and the upstream ABHD14A (abhydrolase domain containing 14A) gene, as represented in GeneID:100526760. A related pseudogene has been identified on chromosome 18. [provided by RefSeq, Nov 2010] (NCBI Entrez Gene Database, 95)
Link: https://ncbi.nlm.nih.gov/gene/95
